A549 ZILEUTON 10NM 24H
Homo sapiens, Enrichr library Sciplex Drug Perturbation Signatures 2025

Set type: genes differentially expressed after treatment with a drug or compound
Resource: https://jaspar.elixir.no/

Up-regulated or higher (499):
TMSB10, DDX17, PPP1R7, EIPR1, S100A11, RPL32, PRXL2A, AURKB, TNPO3, DIPK2A, FTH1, PBRM1, EEPD1, CAMKMT, DEK, SMC3, YY1AP1, UBC, TKT, HNRNPDL, PDE7B, ANKRD18A, KRT7, AHNAK2, XRCC2,
KRT8, IGF2BP1, RPN1, ACADVL, GTF2E2, RPL35, ARHGAP5, KMT2A, CDC25B, KIF18A, ZNF407, HACD2, PSMB7, CEP128, MSH3, RAD23B, MGST3, ST6GAL2, RPL37A, S100A6, RPLP1, AKR1B10, SLC39A11, ADGRG6, RXYLT1,
IPO9, MAP3K20, ANXA1, TUBA1C, IL6ST, RPH3AL, SMG6, KRT81, CERS6, B4GALT5, TFAP2A, FTL, SNX4, GOSR1, MAPKAP1, HNRNPLL, CPLX2, TPT1, HNRNPD, CLASP1, SF3A3, TTL, TRERF1, RBFOX3, KIF18B,
COX5B, PSMD1, RPL18, MCM10, DMAC2, TPR, TOMM20, GGNBP2, PTEN, PABPC1, FCHO2, CENPF, CCDC47, NSRP1, TLK1, MICU1, TRIML2, PACSIN2, CEP192, MAP2K4, PRKDC, BFAR, PDE4B, ENTPD5, DNAJC22,
MPP3, MAP1B, MUC5AC, AIG1, ATXN10, CALD1, EPB41L1, BRI3BP, EXOC4, ASPH, RBBP6, GPS2, ATP5MC1, ZFHX3, CALR, FLNA, LMNA, AURKA, TTF1, CCDC88A, SMARCC1, ABHD12, PPM1G, ARHGAP11B, DIP2A,
CENPE, RPS3, RICTOR, CYBC1, APAF1, MRE11, UBE2I, CEBPZ, DCBLD2, BASP1, SPC25, CKAP5, ARHGAP21, RPL29, ENO1, PLK1, GTF3C1, GLI2, TBC1D4, UBL4A, GAPDH, ALMS1, NOP56, SLC7A5, CEP112,
RFX3, LGALS3BP, DHCR7, MORC4, TBCA, PDE10A, MACROH2A1, THOC2, HOOK3, ITFG2, TPX2, MARK2, GRB2, ETNK1, TASOR2, MED14, CEACAM6, SAE1, NRIP1, PRRC2B, MAN2A1, PDCD6IP, TRAM1, TEX9, TMBIM6,
RNF13, AKAP12, EML1, OXR1, MXD3, FARS2, GJD3, RPS21, DENND5B, SKA2, KRT18, ABCC1, EDARADD, XPO6, NT5DC2, CSNK1D, TRIP11, NCKAP1, USP9X, REV3L, TSPAN4, MPHOSPH9, REV1, RPL26, KAT6A,
BTBD7, MUSK, ZRANB3, H1-3, GSTP1, PDE3A, VCP, HUWE1, TMPO, NUP160, TPI1, CMTM8, ASAP1, SNX9, ABL2, PHACTR2, SNX5, SCD, UHRF2, NQO1, CBL, PUS7, PATJ, GNPDA1, OAZ1,
RPL8, WDHD1, DNA2, SYNE2, UBAC1, ARPC2, PCDHB16, NUP155, UQCC1, CCDC137, USP6NL, TANGO6, KIF5B, ANAPC11, XPO5, PRPSAP2, FADS2, KANSL3, KPNA1, CENPP, GPR135, UBE2S, PIK3C2A, KCTD13, DCAKD,
EEF1B2, ANP32A, HSP90AB1, DIAPH2, GCLC, RPS23, CELF1, STK24, SRPK2, HM13, RBBP5, TM9SF4, MTPN, R3HCC1L, URB1, SBF2, TSC22D1, ULK4, KHDRBS1, LRP8, NPEPPS, RRP7A, CCNI, JARID2, ARL4C,
DTL, WDR73, ATP5F1B, BAZ2A, H3-3B, PCDH9, NPC2, MBTPS1, TMEM260, TFRC, FTSJ3, COL5A2, STIL, DOCK7, BRCA1, TMEM258, SLC1A5, ELOF1, CDK5RAP2, MBOAT7, ALDH3B1, ASXL2, PIGO, RPS19, COIL,
SHTN1, POTEF, NUP62, BSG, PARN, PRR11, RACK1, MTREX, MRPS34, CAND1, RAB33B, DNAJA1, DNAJC1, RFWD3, ERC2, RPL27A, TK1, MYL6, LDHA, MAPK1, CAVIN1, HSP90B1, ACSL3, ARTN, SH3RF2,
SIPA1L3, PKM, PUM2, MTHFD2, UQCRQ, PRPF31, MARK3, TUBB4B, POLK, MYLK, MFSD6, AKR1C2, INAVA, ATRN, RNFT2, GSN, CDC27, CHD9, NUMA1, PHGDH, CHD1, MELK, RPLP2, LAMP1, PRPF40A,
RSRC1, ARHGAP18, PDIA3, DKK1, HDLBP, STT3B, RPLP0, EIF1, NAA15, ZDHHC13, USP48, USO1, KRT19, NR3C1, YIF1B, SUZ12, RBM15, RPL31, MKI67, RPS8, PSME4, RPL15, PHF14, TMEM127, NARS1,
ZNRF2, LCORL, KDM4C, HGD, GULP1, RPL19, ITFG1, ATP2A2, MGST1, PMEPA1, EMC7, KANTR, SNF8, KIF20B, LRPPRC, MAP7, CCT3, APRT, VIM, CAP1, ZNF618, KIF13A, SERGEF, DHDDS, WDFY1,
RBM20, CCND1, RABL6, YLPM1, POLR2B, SNX24, TBC1D14, YWHAB, PCNP, PM20D1, RNF43, TNPO2, NHERF1, OST4, TOP2A, RPL27, TM4SF18, PHPT1, ACTG1, XRCC5, FAM193A, PPP6R2, ASPM, NASP, ABTB3,
PTMA, NEBL, CMIP, SLC11A2, BCKDHB, ALDH1A1, TOP2B, TGOLN2, HACD3, CHAF1A, CTPS2, KIF14, NOP53, CCND3, FBN2, CDCA2, ALDH3A1, PTPRJ, RPL6, HNRNPA2B1, LRRFIP1, NACC2, CADM1, ZNF212, PLCH1,
UBE2R2, MRPL12, POLR1A, CDV3, PRKCA, SYT1, DIAPH3, DDX56, MMS22L, MTG2, LARP1, LY6E, FIGN, DIP2B, TUBA1B, ANKRD11, SNX6, TMED9, OSBPL3, SUMO2, CHKA, S100A10, SKP1, RBBP4, RPS6,
PLEKHA7, FLNB, KIF13B, PPP2R2A, NCBP1, ZFAND5, CSNK1A1, HSP90AA1, USP39, DIAPH1, E2F7, PCLAF, TPD52, IQGAP2, PDCD11, KIAA1671, FAT1, AHCTF1, ACTN4, EPS15, UBB, PRC1, POLR2L, KIF11

Down-regulated or lower (500):
AATF, ABCC3, ABCC4, ABLIM1, ACBD3, ACYP2, ADAM17, ADGRA3, AGFG1, AHCYL2, AKAP13, AKR1A1, AKT3, ALG8, AMBRA1, ANK3, ANKIB1, ANKRD27, ANKRD28, ANXA2, APBB2, APP, APPL2, AREG, AREL1,
ARF4, ARFIP2, ARHGAP17, ARHGAP26, ARHGAP32, ARHGEF28, ARHGEF3, ARID1B, ARID2, ARID4B, ARIH1, ARL15, ARSL, ASH1L, ATG7, ATP2B1, ATP8B1, ATP9A, ATXN2, AVL9, BAIAP2L1, BAZ2B, BCAS3, BCL2L1, BICC1,
BIRC6, BLTP2, BMPR1B, BMPR2, BRAF, BRD10, BRWD3, BTBD9, BZW2, C5, CA12, CACNA1D, CACNA2D1, CADM2, CAMK1D, CAMSAP2, CAPZB, CARNMT1, CARS1, CCDC57, CCDC91, CD38, CD55, CEP170, CEP95,
CFH, CHD6, CHPT1, CLASP2, CLIP1, CLIP2, CLPX, CLU, CLYBL, CNNM1, CNOT4, CNTN1, CNTNAP3, CNTNAP3B, CORO1B, COX6A1, COX8A, CPLANE1, CRIM1, CRK, CSE1L, CSNK2A2, CSPP1, CTBP2, CTTN,
CUL5, CYB5B, CYRIB, D2HGDH, DAPK1, DARS1, DENND4A, DENND4C, DHTKD1, DHX32, DIP2C, DLG5, DLGAP5, DNAJC3, DOCK5, DPY19L1, DSCAML1, DST, DUSP5, DYNC1H1, E2F3, EEF1D, EEIG1, EFNA5, EGLN1,
EHBP1, EIF2AK2, EIF2AK4, EIF4G2, EP300, EPHX1, ERN1, ESYT2, ETV6, EVI5, EXOC2, EXT1, EXT2, EZR, FAM107B, FAM114A1, FBXL17, FBXO11, FBXW4, FBXW5, FCGBP, FGA, FGB, FGD4, FGD6,
FGG, FILIP1, FN1, FNDC3B, FOSL1, FRMD3, FUS, GALNS, GALNT15, GAREM1, GBE1, GCN1, GCNT2, GCNT3, GDF15, GLIS3, GOLGA4, GPC6, GPCPD1, GPRC5A, GPX2, GRB14, GTF2I, HADHB, HDGFL3,
HIBCH, HIF1A, HIP1, HIPK2, HNRNPC, HOMER2, HPGD, ICE2, IRS2, ITCH, ITGB4, ITSN1, ITSN2, JMJD1C, KATNIP, KDM6A, KIAA1958, KIFC3, KIRREL1, KLF6, KLHL20, KLHL5, KPNA3, KPNB1, KYNU,
LARGE1, LGR4, LIMCH1, LIN9, LIPH, LITAF, LLGL2, LPCAT3, LPGAT1, LPP, LRMDA, LRP10, LRP5, LRRC23, LRRFIP2, LRRK2, LTO1, LUC7L, MAFG, MAML3, MAP3K8, MAPK8, MCU, MDM2, MED13,
MED13L, MEGF9, MFHAS1, MGAT5, MKLN1, MON2, MORF4L1, MSI2, MTA3, MTCL1, MTHFD1L, MUC5B, MYO10, MYO18A, MYO1D, MYO1E, MYO6, MYO9A, N4BP2L2, NBEAL1, NCEH1, NCOA2, NCOA3, NCOR1, NECTIN2,
NEDD4, NEMF, NFAT5, NFX1, NIBAN2, NINL, NLGN4Y, NOVA1, NPAS2, NPC1, NPLOC4, NRG1, NSD2, NSUN2, NT5C2, NT5DC1, NTMT1, NTN4, NUMB, NUP107, NUP98, OLA1, OPHN1, PA2G4, PACS1,
PALLD, PAN3, PAPOLA, PAPPA, PCNX2, PCSK6, PDE1C, PDE4D, PDE8A, PDE8B, PDLIM5, PDPR, PDS5A, PHACTR4, PHIP, PHKB, PHLDB2, PHYKPL, PI4KA, PICALM, PIKFYVE, PILRB, PIP5K1A, PITPNC1, PKD1L2,
PLA2G4A, PLEC, PLEKHH2, PLOD2, POC1B, PPA2, PPARG, PPCDC, PPFIA1, PPP1CB, PPP2R2C, PPP3CC, PPP4R3A, PPRC1, PRKCE, PRKD2, PROC, PRPF3, PRTG, PTAR1, PTBP3, PTCD3, PTGR1, PTK2, PTP4A1,
PTPN12, PTPRF, PTPRK, PTPRS, R3HDM2, RAB1A, RAB7A, RABGAP1, RALGAPA1, RALGAPB, RAP1GAP2, RAPGEF1, RAPGEF2, RAPH1, RBM19, RBM47, RBM6, RECQL5, RFX2, RHPN2, RILPL1, RIN2, RNF138, RNF19A, RNF216,
RNF38, RNGTT, ROBO1, ROCK2, RORA, RPS11, RPS18, RPS9, RREB1, RTN3, RUNDC1, SCAF8, SCMH1, SDCCAG8, SEC11A, SEC23IP, SEC31A, SEMA3C, SENP6, SEPTIN11, SEPTIN6, SERINC5, SETBP1, SF3B1, SF3B2,
SFTPA2, SGMS1, SGO2, SH3D19, SH3RF1, SHLD1, SHLD2, SKIL, SLC12A2, SLC20A2, SLC22A3, SLC23A1, SLC25A12, SLC25A13, SLC25A2, SLC30A5, SLC35B4, SLC35D4, SLC38A2, SLC39A14, SLC7A11, SLTM, SMC6, SMOX, SMURF2,
SND1, SNTB2, SOS2, SPAG9, SPATS2, SPG7, SPIDR, SPPL3, SPRED2, SQSTM1, SRFBP1, SRGAP1, SSH1, SSR3, SSU72, ST8SIA4, STK32B, STX8, SUCLG2, SUPT6H, SYAP1, SYBU, SYNJ2, TACC2, TAF15,
TANC2, TANK, TAOK3, TAPBP, TBC1D22A, TBC1D8, TBL1X, TBL1XR1, TCF7L2, TDG, TFPI, TFPI2, TGFBR3, THADA, THSD4, THSD7A, TLN2, TM4SF20, TMEM165, TMEM230, TMEM65, TNFAIP8, TNFRSF10B, TNPO1, TNRC18,
TNRC6B, TOM1L1, TOM1L2, TPD52L1, TRA2A, TRIM37, TRIO, TRPM7, TSG101, TSPAN14, TTC7A, TXNDC11, UBA2, UBAP2, UBE2E1, UBE2H, UBN2, UCK2, UGDH, USP25, USP3, USP32, USP4, USP53, UTP20,
UVRAG, VMP1, VSIG10, VTI1A, WDR33, YIPF4, YWHAQ, YWHAZ, ZBTB20, ZC3H18, ZDHHC14, ZDHHC9, ZFAND6, ZFYVE9, ZMYM2, ZNF148, ZNF207, ZNF532, ZNF609, ZNF638, ZNF644, ZSWIM5, ZSWIM6, ZZEF1, ZZZ3
